BRD-K41674016
Homo sapiens, Harmonizome dataset LINCS L1000 CMAP Chemical Perturbation Consensus Signatures

Set type: small molecule perturbation
Association: gene-small molecule associations by differential expression of gene following small molecule perturbation
Measurement: gene expression by L1000 assay

Increased expression (196):
RAB3GAP1, TUG1, YLPM1, PRKAR1A, EXT1, ATG3, APP, COL9A1, NBR1, ZNF268, PLSCR2, HNRNPA2B1, PRKD1, ZNF667, EP300, HNRNPR, GAA, CCDC47, HNRNPH1, PTPRZ1, SFPQ, MTMR3, SDC3, ZC3H11A, HS2ST1,
SECISBP2L, GOSR1, NUP50, PGRMC2, CD4, ATP9B, SLC35A5, SLTM, CDH2, NHLRC2, GOLGB1, ARIH1, ADGRL1, SOCS3, FNBP1L, FUT1, GARS1, KLF11, YY1AP1, PRRC2C, MSL1, ZNF768, COL9A2, SEZ6L2, PIWIL2,
GOLPH3, ST3GAL1, MMP20, SMCHD1, TGOLN2, TTC19, IER2, SRSF11, MAGEA1, RORB, KCNK3, DYRK1A, VEZF1, INHBE, KCTD3, SF3A1, ANKRD11, CHTOP, CCL23, CYLC2, RGP1, CILK1, EIF4G2, C6orf62, STAG1,
SEZ6L, RASSF2, TMEM39A, KLF10, LPIN2, SRSF5, PROX1, PTPN2, TADA2A, QTRT2, ZXDC, ACSL1, LAPTM4A, UPK3B, TPP1, HNRNPU, IBTK, CTDNEP1, LIMS1, PAFAH1B1, PRSS16, GAD1, GREM2, MPPED2, AZF1,
RAB7A, PTBP2, SYNE2, MMRN2, ZFAND6, ADCY1, PNISR, TPR, ADAMTS9, ZNF146, LTN1, CEP192, LARP6, PLCXD1, MAP2K7, VWA1, DDX17, NAP1L2, GPR132, PACSIN2, MROH7, TNFSF13B, GPRC5B, EML2, OR1E1,
PIM1, ERP29, EIF4A2, KDR, OPRPN, PLAGL1, HNRNPM, OXSR1, ZNF236, ENAH, NPPB, NARS1, PER2, MUC1, ASTN1, CAMSAP2, SUGP2, PLXNB2, PDZRN3, TWF2, TMA16, DCAF8, ODF1, NCOR1, U2AF1,
UBE3A, BCOR, RHOA, NCOA1, LUZP2, CTSL, NUCKS1, UBQLN2, STXBP3, PTP4A2, KAT2B, TMEM87A, YTHDC2, LRP1, NES, RAD21, ADAMTSL4, DENND5B, ARID5B, SPAST, CBX1, KCNB2, TNFRSF10B, RNMT, CTCF,
KIAA0232, MID1IP1, TRIB1, GTPBP2, SMC1A, ZNF180, XRCC2, SLITRK3, WNT5A, REST, MAU2, ACACB, DSTYK, GABRR1, LIN28A, LRRC49, PBX1, ATMIN, ACTR8, SLC20A1, TOP2B

Decreased expression (232):
BCS1L, CD48, TIMM10, CEACAM6, ANAPC15, NDUFA3, RUVBL2, C19orf53, SNRPD2, DEF8, P2RX5, SMU1, NELFCD, CBR1, NDUFA7, PSMA7, LPAR3, GPR65, CYBA, CYP27A1, HACD3, CRLF1, BDH1, CRYL1, IFI44L,
ATP5MC1, RPS14P3, CDX2, PDSS1, ST6GALNAC2, IGBP1, PAFAH1B2, NDC1, SCNM1, NQO1, RPL35, LY86, UCHL1, RPL29, COX6B1, GPX3, USPL1, TDRD3, MGAT4A, CD74, LINC00623, ATP2B3, ATG12, CIAO1, RAB20,
TRMT112, FLAD1, COPS8, NOP10, SS18L2, PSMB3, HSPA14, RER1, BCL11A, POLR2F, SACK1E, LTA4H, OAS2, JAM3, CTSS, CD1C, EPHA4, PSME1, POLR2L, LDAF1, MRPS18A, RPL35A, NDUFB7, GATA2, MRPL57,
APOC2, LONRF3, CCRL2, IFT88, SNRPF, MYO1B, RPL36, NHP2, MED18, SLC6A15, CCNT1, AP1S2, CEACAM5, NT5C3A, DNAAF5, ACP6, RAB38, GID8, TCL1A, THRAP3, NDUFB8, ITGB5, HSPE1, NDUFB3, UQCRH,
STOML2, PHYHIP, PHB1, MRPL22, SUGCT, IFIH1, C8orf44, ICAM3, SAMD9, GSTP1, MS4A1, HPGDS, NUBP2, POLR2I, KIR3DL3, MAL, CUTC, GADD45GIP1, SNRNP25, CD79B, TZMP1, RIGI, COX5B, RFC3, PRDX2,
LYN, SMIM8, SCP2, KIT, SPRR1B, ELOB, DCAKD, PPIB, YAF2, MYCNOS, PAFAH1B3, ASMTL, TREM2, PIGP, NOP16, RTP4, TRIM48, LAIR2, ACAT2, GM2A, MXRA7, ZNRD2, NFYA, SLC9D1, STX1A,
HSP90B2P, CTNNBIP1, CZIB, PPP1R7, ZNF557, LILRB4, CAPG, SELENOW, PRIM2, NDUFB1, NDUFS8, RHOH, IFIT5, STK25, HTATIP2, IFT52, PPP4C, TOMM22, HLA-DMB, MED28, DLAT, SPPL2B, MAPKAPK3, TIMM8B, UCHL3,
SLIRP, SF3B5, TSLIG2, OSER1, ARHGEF5, FEV, MRPL23, RABEPK, JAKMIP2, ALK, RNF115, CAPN11, TSPAN6, MREG, PPP2R5D, RITA1, KRT6A, ADAMDEC1, ISG20, DBNDD1, PTENP1, TMLHE, STK16, NQO2, BRPF1,
CHMP2A, SLC6A6, IFIT1, COMMD9, MAPK14, CYP2J2, CHP1, ATF7, CIAO2B, CWF19L1, XRCC4, ARRB1, ZNF536, AGPS, TXN, APOC1, GTF3A, TAF12, CRYGD, XYLB, TRAPPC2L, IFI44, FABP5, PLN, EML4,
CYB5R4, TMOD3, ESD, SLC19A4P, SP110, OSBPL3, CSTB
